Organism: Homo sapiens
Source: CM4AI KOLF21J CRISPRi Gene Perturbation Atlas, Harmonizome

Up-regulated genes (266):
PRG4, MEIG1, ACTA2, OPN1SW, PPP3R1, APOBEC1, SYCE3, TMIGD2, ITIH6, PHGR1, DSG1, GABRA2, GSS, ZNF534, SDSL, USP39, LRRC25, ZFAND2A, WNT2, ITGB7, DCTN3, B3GALT2, CCDC60, SNX31, SFRP5,
CXCR2, NTN3, CLDN5, CLEC19A, OSCAR, EPHA7, SLC26A3, HACD2, TMEM139, TEX264, TNFRSF18, FBN2, TPPP, TBC1D10C, EBLN1, HIC1, TPST1, DDN, FBLN2, CACNA2D4, CSAG3, DYDC1, PCNX3, ETV2, CORO2B,
CHIT1, RASL11B, SDC3, CTAGE9, BMP8A, SFTPB, VTCN1, ADA2, PLEKHF1, FFAR1, HRG, ASB10, CLIC5, MYLK, ATP5PB, FERMT3, NXPE1, VWA7, CPHXL2, PIWIL2, GAS2L1, WDR44, LGALS9, IL12A, COPZ2,
CCL27, ANXA13, VWC2L, ALG10B, TCEANC2, TTLL10, DNAI1, SLITRK1, AXDND1, SPINK7, RP1, CYS1, ELFN1, CCDC42, TCEANC, ZP1, FOXD1, IZUMO4, LSMEM1, RAX, TLR6, SPMIP9, GLYATL1B, CSNK2A2IP, MFSD6L,
ZNF436, EZHIP, WNT3A, CDK6, VAMP5, MAS1, C2orf66, ATOSA, CLRN1, NAT16, RIN1, WIPI2, FBLN7, SLAMF6, ASXL3, OR8G1, RNF180, F10, SLC22A25, PPIAL4G, SRRT, OR5V1, PDE7B, SDR9C7, CAMK2A,
LYSET, OOSP3, IMPG2, RAPGEF3, JAML, PYGO2, NCR3LG1, GBP6, SPINT4, CSGALNACT1, ZBTB44, CTXND2, MDFIC2, PHF14, CD69, TSC1, CIMIP6, THEMIS, HPGD, GPR62, CPLX1, ASB9, GABRR1, DUSP15, FAM90A26,
CBY3, SSTR5, NAGS, RECQL4, FAM209A, RERGL, NOBOX, GPR139, CYP2E1, UNC80, PDE10A, PTGS2, PROP1, C17orf100, CYP2A6, CDH15, AKR7L, EMILIN1, HPX, FRMD7, SLC25A45, FBXO8, MRLN, LMBRD1, OC90,
PPP1R9B, MYO1G, PRPH, RSPH10B, SLC38A11, CYP2C19, RGS13, HS3ST6, ZDBF2, DHRS2, OR8D4, TNFSF13, SCN10A, TGM3, ZNF831, EXD1, NIPSNAP3B, PAPOLB, TNFSF9, MSC, SPATA4, TTC39B, CCN6, LYG1, ADAMTSL5,
REN, MEPE, GCNT3, PRICKLE4, SMKR1, IL21R, ASTL, ZBTB9, NR1D1, KDM3A, MORN5, C4BPA, CACNA1I, KCNA7, PLCD4, RNASEL, AKAIN1, OR1R1, PIK3R6, TLE1, C20orf144, EFCAB3, TNFRSF6B, TOP2A, HNF1B,
FCMR, GCKR, VN1R1, FAM180A, CYP2D6, MBLAC1, HAGH, CACNA2D2, KCNE2, SERINC4, GLUD2, ANKK1, GTF2IRD2B, DUS3L, NPAP1, CIMIP3, LOXL1, FAM153A, ZNF471, FRK, GPR78, DGKA, BMP5, DLL4, GDF7,
TMEM221, ZBTB16, SULT1A2, MPIG6B, BOLL, ZNF804B, PEBP4, SLC9B1, CCER2, CFP, SLC36A2, GALNTL5, SLC25A41, GIMAP4, TMOD1, SIX3

Silenced gene: SYNM
